Gene list: Genes Changed In Inferior Olive Of 5 Week Old Atxn1[154Q/2Q] Vs WT GSE122099
Species: Homo sapiens
Database: Enrichr library HDSigDB Human 2021
Study: GSE122099
Set type: gene signatures collected for Huntington's disease research
Resource: https://www.hdinhd.org/

Genes (63):
- ATP5MK (ATP synthase membrane subunit k)
- B2M (beta-2-microglobulin)
- CA8 (carbonic anhydrase 8 (inactive))
- CALB2 (calbindin 2)
- CHGA (chromogranin A)
- CHGB (chromogranin B)
- CNIH3 (cornichon family AMPA receptor auxiliary protein 3)
- COL1A1 (collagen type I alpha 1 chain)
- COL1A2 (collagen type I alpha 2 chain)
- COL6A1 (collagen type VI alpha 1 chain)
- CRH (corticotropin releasing hormone)
- DRC12 (dynein regulatory complex subunit 12 homolog)
- DSP (desmoplakin)
- DYNLRB1 (dynein light chain roadblock-type 1)
- ELN (elastin)
- EOMES (eomesodermin)
- GAL (galanin and GMAP prepropeptide)
- GALNT2 (polypeptide N-acetylgalactosaminyltransferase 2)
- GPR88 (G protein-coupled receptor 88)
- HOXD1 (homeobox D1)
- HTRA1 (HtrA serine peptidase 1)
- IFI27 (interferon alpha inducible protein 27)
- IFI27L1 (interferon alpha inducible protein 27 like 1)
- IFI27L2 (interferon alpha inducible protein 27 like 2)
- IGF2 (insulin like growth factor 2)
- IGFBP2 (insulin like growth factor binding protein 2)
- INMT (indolethylamine N-methyltransferase)
- KCNG1 (potassium voltage-gated channel modifier subfamily G member 1)
- KCNJ14 (potassium inwardly rectifying channel subfamily J member 14)
- KCNQ4 (potassium voltage-gated channel subfamily Q member 4)
- LGALS3BP (galectin 3 binding protein)
- LGI2 (leucine rich repeat LGI family member 2)
- MDFI (MyoD family inhibitor)
- MYL12A (myosin light chain 12A)
- MYL12B (myosin light chain 12B)
- NDUFA3 (NADH:ubiquinone oxidoreductase subunit A3)
- NDUFB4 (NADH:ubiquinone oxidoreductase subunit B4)
- NME3 (NME/NM23 nucleoside diphosphate kinase 3)
- NPPC (natriuretic peptide C)
- PAFAH1B3 (platelet activating factor acetylhydrolase 1b catalytic subunit 3)
- PAQR7 (progestin and adipoQ receptor family member 7)
- PCOLCE (procollagen C-endopeptidase enhancer)
- PHOX2B (paired like homeobox 2B)
- POU4F1 (POU class 4 homeobox 1)
- PPP1R1B (protein phosphatase 1 regulatory inhibitor subunit 1B)
- PRKCD (protein kinase C delta)
- PROK1 (prokineticin 1)
- PVALB (parvalbumin)
- RESP18 (regulated endocrine specific protein 18)
- RIMS4 (regulating synaptic membrane exocytosis 4)
- RNASET2 (ribonuclease T2)
- RPLP2 (ribosomal protein lateral stalk subunit P2)
- RPS16 (ribosomal protein S16)
- RPS8 (ribosomal protein S8)
- RPS9 (ribosomal protein S9)
- STAC (SH3 and cysteine rich domain)
- TPH2 (tryptophan hydroxylase 2)
- TPT1 (tumor protein, translationally-controlled 1)
- TPT1P8 (TPT1 pseudogene 8)
- TRPV4 (transient receptor potential cation channel subfamily V member 4)
- TUBA1C (tubulin alpha 1c)
- ZC3H11A (zinc finger CCCH-type containing 11A)
- ZC3H11B (zinc finger CCCH-type containing 11B)
